Organism: Homo sapiens
Source: Harmonizome dataset LINCS L1000 CMAP Signatures of Differentially Expressed Genes for Small Molecules
Set type: small molecule perturbation
Association: gene-small molecule associations by differential expression of gene following small molecule perturbation
Measurement: gene expression by L1000 assay

Increased expression (143):
1060P11.3, ADM, AMOTL2, ARG2, ARHGAP29, ARID5B, ARMCX3, ATF3, BAG3, BAMBI, BASP1, BCL6, BRD2, BTG2, CADM1, CCL18, CCN1, CCN2, CCNL1, CD163, CDC42EP3, CDKN1A, CEP15, CHIC2, CITED2,
CPM, CRISPLD2, CSRP1, CXCL2, CXCL8, DDIT3, DDIT4, DLK1, DNAJB1, DNAJB2, DUSP1, DUSP2, DUSP4, DUSP5, DUSP6, EDNRA, EFNA1, EGR1, EGR2, EGR3, EIF2AK3, EIF5, ENC1, FAM53C, FEM1C,
FOS, FOSB, FOSL1, FOSL2, FOXO3, GADD45A, GADD45B, GSTM3, H2AC8, H2BC21, H2BC8, HBEGF, HERPUD1, HES1, HLA-DQA1, HMGCS1, HSPA6, ID1, ID2, ID4, IER2, IER5, IFRD1, IGF1R, IRF1,
ISG20, JUN, JUNB, JUND, KLF10, KLF2, KLF5, KLF6, KLHL24, KRT14, KRT17, KRT5, LDLR, LIPG, MAFF, MAP2K3, MAPK1IP1L, MCL1, MS4A4A, MT1X, NFIL3, NR4A1, NR4A2, NRIP1, NUP58,
ODC1, OSER1, PCP4, PDLIM3, PHLDA1, PLK2, PMAIP1, PPL, PPP1R15A, PTGS2, PTN, RGS2, RHOB, RIOK3, RND3, RSRC2, RYBP, SCYL3, SFN, SLC19A2, SLC25A36, SLC2A3, SLC38A1, SNX11, SOCS3,
SOX4, TACSTD2, TDO2, TIPARP, TNFRSF12A, TRIB1, TSC22D1, TSPAN5, TSPYL5, TUBA4A, TUFT1, TXNIP, VEGFA, VTCN1, ZFP36, ZNF165, ZNF274, ZNF331

Decreased expression (36):
ADAM10, ADRB2, B3GNT1, CCL2, CCND1, COX11, CRIP1, CXCL5, DSTN, EIF2S3, FABP4, FABP5, FCGBP, FGFR3, FKBP1A, GET1, HPGD, IARS2, IFI44L, LASP1, OLFM1, PCNA, PLCB3, SCP2, SEC23A,
SLC1A1, SLC23A2, SLC5A6, SPP1, SRSF1, TFDP1, TFF3, TMEM230, TMPO, TMX1, TXN

Gene set: BRD-K53932786_2-Dichloromethyl-4-ethylsulfanyl-6-phenyl-[1,3,5]triazine MLS-0208612.0001_HCC515_6.0_h_10.0_um
